Gene list: BRD-K33272502_DG-041_LOVO_6.0_h_40.0_um
Species: Homo sapiens
Database: Harmonizome dataset LINCS L1000 CMAP Signatures of Differentially Expressed Genes for Small Molecules
Set type: small molecule perturbation
Association: gene-small molecule associations by differential expression of gene following small molecule perturbation
Measurement: gene expression by L1000 assay

Increased expression (78):
MAP7, XIST, VTCN1, PXDN, GSTM3, CXCL8, CLIC4, DHRS2, ANPEP, TACSTD2, STC2, SERPINA5, H2AC6, DDIT4, KRT19, VCAN, RDX, CD24, PHYH, HMGCS1, S100A14, MGP, AKR1C2, GATA6, ANXA9,
PPIF, MMP7, AZGP1, NIBAN1, IGF2BP3, DDIT3, PCK2, EIF4EBP1, VGLL1, OBSL1, S100P, KLK5, KRT23, PTGIS, LCN2, IGHM, ESRP1, 1060P11.3, ANXA4, MYB, DEFB1, QPRT, BGN, H1-0, C3,
GATA3, AKR1C1, PHLDA1, FTH1, H2BC5, RGS5, AKR1C3, H2BC8, GFPT1, DKK1, RGCC, ADD3, CD44, ARHGEF2, SLC38A1, AKR1B10, RARRES1, LRP2, SLC2A10, PROM1, HMOX1, AARS1, FHL2, INSIG1, HLA-DQA1,
DPYSL3, CAMK2N1, THBS2

Decreased expression (61):
FAM13A MRPS2 CCR1 PITPNC1 SLC4A4 FKBP11 MFSD12 SFTPA2 DDX3Y FABP5 MCTP1 LPL REG1B GJA1 WIF1 AKAP12 MAF PRUNE2 TYMP SLC6A8 DEGS1 EDNRB SLC27A3 CCNB2 CXCL9
CXADR MAFF PLIN3 TRBC1 CXCL14 COLEC12 MPPED2 REG1A SNX10 CD320 PTCH1 REG3A CD36 SNCA CD96 TSPO NTS STAG2 TNFSF10 ARPP19 TLR4 TKTL1 ARL6IP5 GPC4 RPS4Y1
TPI1 HMG20B ACP3 SOAT1 SORBS1 PDE4D MAP2K2 ROBO1 FASTKD5 POSTN ADRB2
